Gene list: boldine-4004
Species: Homo sapiens
Database: Harmonizome dataset CMAP Signatures of Differentially Expressed Genes for Small Molecules
Set type: small molecule perturbation
Association: gene-small molecule associations by differential expression of gene following small molecule perturbation
Measurement: gene expression by microarray

Increased expression (100):
- KCNJ1 (potassium inwardly rectifying channel subfamily J member 1)
- TREM1 (triggering receptor expressed on myeloid cells 1)
- CLDN18 (claudin 18)
- DLG2 (discs large MAGUK scaffold protein 2)
- SGCD (sarcoglycan delta)
- IL12B (interleukin 12B)
- N4BP2L1 (NEDD4 binding protein 2 like 1)
- TUBA3C (tubulin alpha 3c)
- LUZP4 (leucine zipper protein 4)
- PITX2 (paired like homeodomain 2)
- PRELID3A (PRELI domain containing 3A)
- KIAA0087 (KIAA0087 lncRNA)
- CXCL8 (C-X-C motif chemokine ligand 8)
- ANKRD2 (ankyrin repeat domain 2)
- CD6 (CD6 molecule)
- CD33 (CD33 molecule)
- PPIL2 (peptidylprolyl isomerase like 2)
- PEX5L (peroxisomal biogenesis factor 5 like)
- MAP3K13 (mitogen-activated protein kinase kinase kinase 13)
- SLC44A1 (solute carrier family 44 member 1)
- KLF13 (KLF transcription factor 13)
- MUC2 (mucin 2, oligomeric mucus/gel-forming)
- LGALS8 (galectin 8)
- OBSL1 (obscurin like cytoskeletal adaptor 1)
- PGM5 (phosphoglucomutase 5)
- ATF7IP (activating transcription factor 7 interacting protein)
- LENEP (lens epithelial protein)
- TBX2 (T-box transcription factor 2)
- POU6F2 (POU class 6 homeobox 2)
- B3GALT2 (beta-1,3-galactosyltransferase 2)
- CD160 (CD160 molecule)
- LCOR (ligand dependent nuclear receptor corepressor)
- GRIK2 (glutamate ionotropic receptor kainate type subunit 2)
- RIMS2 (regulating synaptic membrane exocytosis 2)
- MLLT10 (MLLT10 histone lysine methyltransferase DOT1L cofactor)
- PADI4 (peptidyl arginine deiminase 4)
- KIF25-AS1 (KIF25 antisense RNA 1)
- KCND3 (potassium voltage-gated channel subfamily D member 3)
- ACRV1 (acrosomal vesicle protein 1)
- IL6 (interleukin 6)
- GFI1 (growth factor independent 1 transcriptional repressor)
- AKR1C4 (aldo-keto reductase family 1 member C4)
- KANSL3 (KAT8 regulatory NSL complex subunit 3)
- NMUR1 (neuromedin U receptor 1)
- ASCL1 (achaete-scute family bHLH transcription factor 1)
- SLC26A3 (solute carrier family 26 member 3)
- SLC39A9 (solute carrier family 39 member 9)
- MAG (myelin associated glycoprotein)
- CORO2B (coronin 2B)
- SLC12A5 (solute carrier family 12 member 5)
- HEG1 (heart development protein with EGF like domains 1)
- DDO (D-aspartate oxidase)
- EML2 (EMAP like 2)
- CCK (cholecystokinin)
- PLA2G5 (phospholipase A2 group V)
- C8A (complement C8 alpha chain)
- ABCC2 (ATP binding cassette subfamily C member 2)
- MYH11 (myosin heavy chain 11)
- PIWIL1 (piwi like RNA-mediated gene silencing 1)
- CCR7 (C-C motif chemokine receptor 7)
- CDY1 (chromodomain Y-linked 1)
- ADRA1A (adrenoceptor alpha 1A)
- MAPK10 (mitogen-activated protein kinase 10)
- CCND2 (cyclin D2)
- TP53AIP1 (tumor protein p53 regulated apoptosis inducing protein 1)
- CYP3A5 (cytochrome P450 family 3 subfamily A member 5)
- CHN2 (chimerin 2)
- AREG (amphiregulin)
- BTG2 (BTG anti-proliferation factor 2)
- TNNT3 (troponin T3, fast skeletal type)
- CSHL1 (chorionic somatomammotropin hormone like 1)
- NAV3 (neuron navigator 3)
- OR12D3 (olfactory receptor family 12 subfamily D member 3)
- HS6ST1 (heparan sulfate 6-O-sulfotransferase 1)
- MAU2 (MAU2 sister chromatid cohesion factor)
- TLX2 (T cell leukemia homeobox 2)
- PNPLA2 (patatin like domain 2, triacylglycerol lipase)
- PRDM9 (PR/SET domain 9)
- NEK1 (NIMA related kinase 1)
- PROX1 (prospero homeobox 1)
- UGT2B17 (UDP glucuronosyltransferase family 2 member B17)
- NHLH2 (nescient helix-loop-helix 2)
- DRP2 (dystrophin related protein 2)
- PSG9 (pregnancy specific beta-1-glycoprotein 9)
- HNF1B (HNF1 homeobox B)
- RPL35A (ribosomal protein L35a)
- ERG28 (ergosterol biosynthesis 28 homolog)
- LLGL1 (LLGL scribble cell polarity complex component 1)
- HOXD13 (homeobox D13)
- SLC6A6 (solute carrier family 6 member 6)
- PCSK5 (proprotein convertase subtilisin/kexin type 5)
- LINC00115 (long independently transcribed non-coding RNA 115)
- PPIAL4A (peptidylprolyl isomerase A like 4A)
- SIGLEC8 (sialic acid binding Ig like lectin 8)
- BTRC (beta-transducin repeat containing E3 ubiquitin protein ligase)
- ACSBG1 (acyl-CoA synthetase bubblegum family member 1)
- FCGR2C (Fc gamma receptor IIc (gene/pseudogene))
- GRIA3 (glutamate ionotropic receptor AMPA type subunit 3)
- TMEM212 (transmembrane protein 212)
- CD209 (CD209 molecule)

Decreased expression (98):
- ABCB8 (ATP binding cassette subfamily B member 8)
- AEN (apoptosis enhancing nuclease)
- ANKFY1 (ankyrin repeat and FYVE domain containing 1)
- ARL14 (ARF like GTPase 14)
- ARPIN (actin related protein 2/3 complex inhibitor)
- AXIN1 (axin 1)
- BGLAP (bone gamma-carboxyglutamate protein)
- BICRA (BRD4 interacting chromatin remodeling complex associated protein)
- C1orf105 (chromosome 1 open reading frame 105)
- CA5BP1 (carbonic anhydrase 5B pseudogene 1)
- CA9 (carbonic anhydrase 9)
- CAMK1 (calcium/calmodulin dependent protein kinase I)
- CCNO (cyclin O)
- CHMP6 (charged multivesicular body protein 6)
- CLDN4 (claudin 4)
- CNNM4 (cyclin and CBS domain divalent metal cation transport mediator 4)
- CRYBB2P1 (crystallin beta B2 pseudogene 1)
- CTDP1 (CTD phosphatase 1)
- CUZD1 (CUB and zona pellucida like domains 1)
- DDX31 (DEAD-box helicase 31)
- DNAL4 (dynein axonemal light chain 4)
- ECM1 (extracellular matrix protein 1)
- EFNA3 (ephrin A3)
- EMP3 (epithelial membrane protein 3 (MAM blood group))
- EPHX2 (epoxide hydrolase 2)
- EPN1 (epsin 1)
- ERO1B (endoplasmic reticulum oxidoreductase 1 beta)
- EXOC6B (exocyst complex component 6B)
- FBXW7 (F-box and WD repeat domain containing 7)
- GDAP1 (ganglioside induced differentiation associated protein 1)
- GPATCH2L (G-patch domain containing 2 like)
- H3C3 (H3 clustered histone 3)
- HDAC7 (histone deacetylase 7)
- HSF2BP (heat shock transcription factor 2 binding protein)
- HSPB6 (heat shock protein family B (small) member 6)
- IFI35 (interferon induced protein 35)
- IFI6 (interferon alpha inducible protein 6)
- IFT54 (intraflagellar transport 54)
- IL11RA (interleukin 11 receptor subunit alpha)
- IL17RB (interleukin 17 receptor B)
- ISL1 (ISL LIM homeobox 1)
- KMT5A (lysine methyltransferase 5A)
- LY6G5C (lymphocyte antigen 6 family member G5C)
- LYPD3 (LY6/PLAUR domain containing 3)
- MAST3 (microtubule associated serine/threonine kinase 3)
- MCC (MCC regulator of Wnt signaling pathway)
- NDP (norrin cystine knot growth factor NDP)
- NR1H3 (nuclear receptor subfamily 1 group H member 3)
- NT5M (5',3'-nucleotidase, mitochondrial)
- PAK3 (p21 (RAC1) activated kinase 3)
- PALMD (palmdelphin)
- PARD6A (par-6 family cell polarity regulator alpha)
- PCYT2 (phosphate cytidylyltransferase 2, ethanolamine)
- PGAP6 (post-GPI attachment to proteins 6)
- PIM1 (Pim-1 proto-oncogene, serine/threonine kinase)
- PIP (prolactin induced protein)
- PLD3 (phospholipase D family member 3)
- PLEKHO1 (pleckstrin homology domain containing O1)
- PLPPR4 (phospholipid phosphatase related 4)
- POR (cytochrome p450 oxidoreductase)
- PRPH (peripherin)
- PRR15L (proline rich 15 like)
- PSKH1 (protein serine kinase H1)
- PTGFR (prostaglandin F receptor)
- PTK7 (protein tyrosine kinase 7 (inactive))
- QSER1 (glutamine and serine rich 1)
- RAB17 (RAB17, member RAS oncogene family)
- RALGDS (ral guanine nucleotide dissociation stimulator)
- RNF126P1 (ring finger protein 126 pseudogene 1)
- RNPEPL1 (arginyl aminopeptidase like 1)
- RPH3AL (rabphilin 3A like (without C2 domains))
- RPL13P5 (ribosomal protein L13 pseudogene 5)
- S100A3 (S100 calcium binding protein A3)
- S100A4 (S100 calcium binding protein A4)
- SAYSD1 (SAYSVFN motif domain containing 1)
- SFT2D2 (SFT2 domain containing 2)
- SLAMF7 (SLAM family member 7)
- SLC16A6 (solute carrier family 16 member 6)
- SLC6A9 (solute carrier family 6 member 9)
- SLC75A1 (solute carrier family 75 member 1)
- SMARCD3 (SWI/SNF related BAF chromatin remodeling complex subunit D3)
- SMUG1 (single-strand-selective monofunctional uracil-DNA glycosylase 1)
- SSTR4 (somatostatin receptor 4)
- ST3GAL5 (ST3 beta-galactoside alpha-2,3-sialyltransferase 5)
- STARD5 (StAR related lipid transfer domain containing 5)
- TBC1D8B (TBC1 domain family member 8B)
- TEDC2 (tubulin epsilon and delta complex 2)
- TRIM25 (tripartite motif containing 25)
- TSKU (tsukushi, small leucine rich proteoglycan)
- TXK (TXK tyrosine kinase)
- TXLNG (taxilin gamma)
- USP18 (ubiquitin specific peptidase 18)
- WFDC2 (WAP four-disulfide core domain 2)
- ZMAT5 (zinc finger matrin-type 5)
- ZNF141 (zinc finger protein 141)
- ZNF276 (zinc finger protein 276)
- ZNF324 (zinc finger protein 324)
- ZNF528 (zinc finger protein 528)
